cortisone-7458
Homo sapiens, Enrichr library Old CMAP

Set type: genes differentially expressed after treatment with a drug or compound
Resource: http://www.broadinstitute.org/cmap/

Up-regulated or higher (100):
LOC729991, TFIP11, GRTP1, WSCD1, YIF1B, RERE, NMT2, SPACA9, LILRB3, MAL, AIM2, MTARC2, TBXA2R, MPP2, CBL, PCDHGC3, DST, ADAP2, RBCK1, ADARB1, STAT5B, FCMR, PAX5, IFIT1, ICAM1,
MYOZ1, PHKA2, EVA1B, LMNA, IL17RB, LOC100293559, CACNA1I, ING1, ZNF211, TP63, NRF1, SCAPER, ZNF589, TRAF3IP2, KLHL25, VPS37A, GRPR, MYCNOS, AKT2, TCP11L1, PLCB3, FADS2, ZNF639, SRCAP, INHBC,
TIMELESS, ZHX3, SIRT3, MYL6, MEF2D, GLYR1, PLCD1, ZNF747, AQP3, WDTC1, CD53, RHPN1-AS1, YES1, KCNG1, ETV5, KCTD2, DLG5, ZXDB, SUGP1, MINK1, ACADS, SLC12A4, CCDC93, ALDH4A1, PCSK6,
POMT2, MAPK8, CDC42EP2, SLC17A4, SBF1, CCDC69, TMC7, CYP1A1, UNC5B, RASAL1, SPN, SLAMF8, REEP2, KRT8, QTGAL, NAAA, CD83, TCL1A, POU5F1B, ENTPD1, KCNK12, ZNF821, KLHL22, IPO9, CFD

Down-regulated or lower (100):
ABCA5, ABTB2, ADCY6, ANXA2P3, APH1B, ARHGAP10, AXIN1, AZI2, BCL9, BRAF, BTF3P12, C6orf47, CCNO, CDK3, CEP72, CEP97, CGA, CHAC1, CILK1, CLK4, CRABP1, CWC25, DBR1, DCUN1D2, DENND4A,
DHX57, DOCK1, DSCAM, DYNC2H1, ERN2, FAAP24, FAM13B, FHIP2B, FUT1, GAB2, GCA, GNB1L, H2AJ, HP1BP3, HPS5, HSPBAP1, IFT22, IPO13, IRF2BP1, KLHL12, KRT13, LINC00339, LMNB1, LOC728855, MACROH2A2,
MAGOHB, MAMLD1, MAP3K1, MAP9, MAPKBP1, MBTD1, METTL8, MVD, NDUFAF7, NEAT1, NES, NPL, NUAK1, OPA3, OSMR, PCBP4, PGGT1B, PGP, PIGH, PLCG2, PTCD2, PTOV1, RBL1, RBM41, RFNG,
RFTN1, RWDD3, SCHIP1, SKA1, SLC26A6, SPINK4, STAG3L4, STEEP1, SUN2, TESK1, TMEM115, TMPRSS3, TPST1, TRAF2, TRAPPC11, TRIM52, TSPAN1, UBQLN4, WDR44, ZNF16, ZNF276, ZNF286A, ZNF552, ZNF668, ZNF701
